# CPC006 HT29 6H-thioridazine hydrochloride-10.0

Organism: Homo sapiens
Source: Enrichr library LINCS L1000 Chem Pert
Set type: genes differentially expressed after treatment with a drug or compound
Resource: https://clue.io/

Up-regulated or higher (26):
ABI2, ADH5, AKIRIN2-AS1, AKR1A1, ARHGEF7, C1QA, C1QB, C2orf68, C5, CBFA2T2, CCL25, CLTA, CLU, COL1A1, COQ8A, CRISP1, DICER1, DSG2, EDA, GYS1, INHBE, MIA2, NAXD, NOTCH1, NPHP4,
SMC1A

Down-regulated or lower (9):
- B4GALT4 (beta-1,4-galactosyltransferase 4)
- CACNA1I (calcium voltage-gated channel subunit alpha1 I)
- CHD7 (chromodomain helicase DNA binding protein 7)
- FKBP4 (FKBP prolyl isomerase 4)
- HLA-DRA (major histocompatibility complex, class II, DR alpha)
- IFNA2 (interferon alpha 2)
- MAPK13 (mitogen-activated protein kinase 13)
- NOS3 (nitric oxide synthase 3)
- TRIB1 (tribbles pseudokinase 1)
